GSE149468 Fasting-22Hrs Mm InterscapBAT
Homo sapiens, Enrichr library Diabetes Perturbations GEO 2022

Study: GSE149468
Set type: genes differentially expressed in disease samples or models against controls
Resource: https://appyters.maayanlab.cloud/#/Gene_Expression_T2D_Signatures

Up-regulated or higher (202):
ABCA6, ABCA9, ABTB2, ACLY, ACOX2, ACVR1B, ADAMTS12, ADAMTS7, ADCY7, ADGRA2, AFMID, ALPK1, APAF1, ARHGAP28, ARID5B, ARMCX4, ASXL3, ATAD2B, ATP10A, ATP4B, ATP6V1G3, B3GNT2, BACH2, BCL9, BSN,
CAPN15, CBFA2T3, CCDC66, CCDC85C, CCDC88C, CEP290, CEP85L, CHAD, COL28A1, CPEB2, CXCL11, DACH1, DAPK1, DCLK2, DDX60, DEGS2, DGKH, DHX35, DOCK4, DSCC1, DTNA, EDN1, ELF4, EPDR1, EPHA4,
ESRRB, FAM13C, FAT4, FBXL7, FOSL1, GAS2L3, GFOD1, GFPT2, GFRA2, GIPC3, GJA8, GPR17, GPRIN3, GSE1, HAS3, HBEGF, HEPHL1, HIC2, HK2, HMCN1, HOXA1, HSD17B7, ID4, IGDCC4, INPP4B,
IRS1, IZUMO1, KANK4, KAZN, KBTBD7, KCNAB1, KCNB1, KCNC2, KCNG4, KCNJ15, KCNQ1, KIF13B, KIF21B, KIT, KLHL4, KRT80, LAMA3, LCA5, LCOR, LDB2, LMBRD2, LONRF3, LRRC32, LRRK2, LYST,
MAML1, MBNL3, MED13L, MEGF6, MFHAS1, MMS22L, MPDZ, MTBP, MYO18B, NAV3, NEU3, NFAT5, NHSL1, NOD2, NPHP3, NSUN7, NYNRIN, OSGIN1, PAWR, PCDH17, PCDHGA10, PCDHGA11, PCDHGA12, PCDHGA3, PCDHGA5,
PCDHGA7, PCDHGB1, PCDHGB2, PCDHGB6, PCLO, PDPR, PHLPP2, PI15, PITPNM3, PKIB, PLAG1, PLCG2, PLEKHG2, POM121, PPL, PPP1R12A, PRC1, PRPS2, PTCH2, RASSF9, RELN, RIMS4, RNF24, RPGRIP1L, RPS12,
RSPO4, RUNX1, RYR2, SAMD5, SCN5A, SEC24D, SELL, SEMA3F, SHROOM1, SKP2, SLC1A1, SLC25A30, SLC2A5, SLC6A17, SLC6A9, SLFN5, SNED1, SNX29, SPATA13, SPRTN, SRCAP, ST8SIA6, STON1, STOX1, STYX,
SYNE3, SYT7, TAS1R3, TBC1D21, TBC1D30, TBC1D8B, TEAD4, TMEM200B, TRAF3, TRPM3, TRPV1, UBE2QL1, ULK3, UNKL, VASH1, VAV3, VCAN, WIPF3, XKR6, XYLB, XYLT1, YY2, ZBED6, ZDBF2, ZFR2,
ZGRF1, ZKSCAN7

Down-regulated or lower (183):
ACCSL, ADARB2, ADGRV1, ADRB2, AIF1, AMY2B, APOA1, APOA2, APOA4, APOB, APOC2, ARL5C, ASB16, BATF3, BCO1, BEAN1, C1QA, C1QTNF4, C2CD4D, C5AR2, C8G, CACNG6, CAGE1, CALB1, CALCA,
CBLC, CCDC180, CCL4, CCL5, CCL7, CCT6B, CD164L2, CD52, CD72, CDK15, CELA1, CELA2A, CELA3B, CENPW, CHAF1B, CLCA1, CLEC18A, CLPS, CLRN1, CNKSR1, COX6A2, CPA1, CPA2, CPB1, CREB3L3,
CSRP3, CST6, CTRB1, CUZD1, DAPL1, DCTPP1, DMBT1, DOCK3, EIF4EBP3, EPHA5, ETV4, EVA1C, EVI2A, EXOSC6, FABP2, FABP6, FAM221B, FBXO36, FCGBP, FHL3, FRMPD3, FXYD3, GALNTL6, GATA3, GCM1,
GDAP1, GGT1, GNAT2, GNAZ, GOT1L1, GRIK4, HAPLN1, HCST, HDGFL1, HOXB1, IGSF11, IL2RB, INSL6, INSRR, IP6K3, ITGB6, JSRP1, KIF27, KLHL31, KLHL32, KLHL40, KLK1, KNSTRN, KRT20, KRT8,
LCK, LRRC30, LRRC51, LRRC7, LRRTM1, LTA, LYPD8, MC1R, MFSD2A, MGAM, MGAT4C, MILR1, MISP, MLIP, MRPL23, MT3, MUSK, MYCL, MYL2, MYOZ1, NHP2, NME3, NR2E1, NRTN, OAZ3,
OXLD1, PABPC1L, PADI1, PAQR6, PGAM2, PHEX, PIGR, PNLIP, PNLIPRP1, PNLIPRP2, POU1F1, PPP1R1B, PPP1R3G, PRAP1, PRR15L, PRSS2, PRTN3, PVALB, RAB17, RDM1, RIIAD1, RNASE1, RNF208, RPGRIP1, RUNX3,
SAA1, SHANK1, SIVA1, SLC5A1, SMPX, SNRNP25, SPINK1, SV2C, SYCN, TCAP, TFF2, TIMP1, TMEM141, TMEM160, TMEM238, TMEM256, TMOD1, TNNC1, TNNC2, TNNI2, TNNT1, TRDN, TSSK4, TTC36, TULP1,
UBXN11, UGT1A9, UQCC5, USP50, WNT4, ZG16, ZMYND10, ZMYND12
